Organism: Homo sapiens
Source: Enrichr library LINCS L1000 Chem Pert
Set type: genes differentially expressed after treatment with a drug or compound
Resource: https://clue.io/

Up-regulated or higher (47):
PLLP, CYB5A, E2F2, SPARC, DEFB1, RCAN1, PLP1, MXRA7, SATB1, ID4, GNAI1, EIF1AY, CXCL14, SLIT2, FCGBP, ERAP2, GREB1, PRUNE1, CD9, SEMA6A, DDX3Y, RPS11, UST, TCIM, NTRK2,
WASF3, ARG2, AGR2, SLC26A2, CKB, SCNN1A, BCL3, PTCH1, MUC5B, DUSP2, SEMA5A, GALNT1, WDTC1, MBP, ZNF586, S100A2, SLC5A3, XPO7, HSPA8, PLPP3, KDM5D, SPINK1

Down-regulated or lower (56):
ADRB2 ALDH1A1 ALDH2 ANPEP ANXA1 ANXA3 APP ATP5MJ BAG3 BAX BEX4 CARMIL1 CD200 CD24 CDC20 COL10A1 COL5A2 CSRP2 DLST EIF2S3 EIF5 FCGR2B FHL1 GOLT1B GUSBP3
HLA-DQA1 HLA-DQB1 HSPA6 HTATSF1 IARS2 IER5 IFI6 IL1RN KRT7 KRT81 LCN2 LGALS1 LMO2 MAMLD1 NUSAP1 OPN3 PLAU POLR2I POSTN PROM1 PTGS1 RECQL RND3 RTL8C RTN2
SERPINB2 SRPX TGFBI TUBA1A XIST YBX3

Set: LJP005 MCF7 3H-HG-5-113-01-0.37
